# CPC004 VCAP 24H-primaquine diphosphate-10.0

Organism: Homo sapiens
Source: Enrichr library LINCS L1000 Chem Pert
Set type: genes differentially expressed after treatment with a drug or compound
Resource: https://clue.io/

Up-regulated or higher (9):
- CAST (calpastatin)
- APMAP (adipocyte plasma membrane associated protein)
- NPR2 (natriuretic peptide receptor 2)
- EYA2 (EYA transcriptional coactivator and phosphatase 2)
- DDX31 (DEAD-box helicase 31)
- NEU2 (neuraminidase 2)
- NSUN6 (NOP2/Sun RNA methyltransferase 6)
- HLA-DRA (major histocompatibility complex, class II, DR alpha)
- DOCK6 (dedicator of cytokinesis 6)

Down-regulated or lower (3):
AKAP9, CANX, NRG1
